Organism: Homo sapiens
Source: Enrichr library LINCS L1000 Chem Pert
Set type: genes differentially expressed after treatment with a drug or compound
Resource: https://clue.io/

Up-regulated or higher (68):
- GNL2 (G protein nucleolar 2)
- EPB41L1 (erythrocyte membrane protein band 4.1 like 1)
- EDA (ectodysplasin A)
- C5 (complement C5)
- ASMTL (acetylserotonin O-methyltransferase like)
- HSPB1 (heat shock protein family B (small) member 1)
- ESR1 (estrogen receptor 1)
- GPATCH1 (G-patch domain containing 1)
- ATP6V0E1 (ATPase H+ transporting V0 subunit e1)
- PNLIPRP2 (pancreatic lipase related protein 2 (gene/pseudogene))
- KIF5C (kinesin family member 5C)
- TAF1D (TATA-box binding protein associated factor, RNA polymerase I subunit D)
- BSPRY (B-box and SPRY domain containing)
- CCDC25 (coiled-coil domain containing 25)
- IGHM (immunoglobulin heavy constant mu)
- CAT (catalase)
- CLEC16A (C-type lectin domain containing 16A)
- PHGDH (phosphoglycerate dehydrogenase)
- IGFBP1 (insulin like growth factor binding protein 1)
- IL13RA1 (interleukin 13 receptor subunit alpha 1)
- CCKAR (cholecystokinin A receptor)
- APLNR (apelin receptor)
- HNF4G (hepatocyte nuclear factor 4 gamma)
- ZNF839 (zinc finger protein 839)
- DICER1 (dicer 1, ribonuclease III)
- BTBD7 (BTB domain containing 7)
- HSP90B1 (heat shock protein 90 beta family member 1)
- APEH (acylaminoacyl-peptide hydrolase)
- ZNF93 (zinc finger protein 93)
- ZNHIT1 (zinc finger HIT-type containing 1)
- JPT2 (Jupiter microtubule associated homolog 2)
- UBE2C (ubiquitin conjugating enzyme E2 C)
- GAR1 (GAR1 ribonucleoprotein)
- PKP3 (plakophilin 3)
- FLNA (filamin A)
- ZRSR2 (zinc finger CCCH-type, RNA binding motif and serine/arginine rich 2)
- MELK (maternal embryonic leucine zipper kinase)
- HSPH1 (heat shock protein family H (Hsp110) member 1)
- CACNG5 (calcium voltage-gated channel auxiliary subunit gamma 5)
- INF2 (inverted formin 2)
- ZNF821 (zinc finger protein 821)
- CREB1 (cAMP responsive element binding protein 1)
- ZNRF4 (zinc and ring finger 4)
- HIGD1B (HIG1 hypoxia inducible domain family member 1B)
- KNL1 (kinetochore scaffold 1)
- EPS15 (epidermal growth factor receptor pathway substrate 15)
- CACNG4 (calcium voltage-gated channel auxiliary subunit gamma 4)
- BBX (BBX high mobility group box domain containing)
- BATF (basic leucine zipper ATF-like transcription factor)
- ABR (ABR activator of RhoGEF and GTPase)
- AMZ2 (archaelysin family metallopeptidase 2)
- DTL (denticleless E3 ubiquitin protein ligase adapter)
- EPS8L1 (EPS8 signaling adaptor L1)
- WASHC3 (WASH complex subunit 3)
- ZNF862 (zinc finger protein 862)
- ASPN (asporin)
- FDPS (farnesyl diphosphate synthase)
- ARHGAP25 (Rho GTPase activating protein 25)
- CRBN (cereblon)
- CIB2 (calcium and integrin binding family member 2)
- ERG (ETS transcription factor ERG)
- DPM3 (dolichyl-phosphate mannosyltransferase subunit 3, regulatory)
- PTK2B (protein tyrosine kinase 2 beta)
- ST3GAL6 (ST3 beta-galactoside alpha-2,3-sialyltransferase 6)
- HIGD2A (HIG1 hypoxia inducible domain family member 2A)
- NPM1 (nucleophosmin 1)
- NREP (neuronal regeneration related protein)
- CTTN (cortactin)

Down-regulated or lower (53):
ABHD6, ACOX1, ADIPOR2, ADRB1, AK2, ANKRD10, ARSD, ATP2B1, C11orf71, CALU, CLINT1, COX7C, CPA2, CPNE6, CTSD, CTSE, CTTN, CUL3, CYP1A2, DOCK9, EID1, FEZ2, HOXD10, HUNK, HUS1,
IGF1R, IGF2R, IL6ST, INPP5D, IQSEC3, KAT8, KAZALD1, KDM6A, LGI1, LIMK2, LRP3, NALF2, PDE4DIP, PIMREG, PRAMEF11, PRCP, PRKCI, RADX, REEP4, RREB1, SERPINB13, SMYD3, SQOR, TMEM243, TNFRSF21,
TXNRD1, UBR7, XBP1

Set: CPC006 MDST8 6H-elesclomol-10.0
